Gene set: OA-46-YF15_0.1uM
Species: Homo sapiens
Database: Harmonizome dataset NIBR DRUG-seq U2OS MoA Box Gene Expression Profiles
Description: Dose=0.1uM, H-Asp-Glu-Val-Asp-al, Apoptosis Inhibitors;Caspase 3 Inhibitors;Caspase 8 Inhibitors targeting CASP3, CASP8 (Novartis, 9847059)
Link: https://pubchem.ncbi.nlm.nih.gov/compound/9847059
Set type: drug perturbation
Association: gene-drug perturbation associations by differential expression of gene following drug perturbation
Measurement: gene expression by RNA-seq

Increased expression (4):
PPDPF, PGP, RHOG, RRP7A
